Mifepristone-3 mg/kg in Corn Oil-Rat-Liver-0.25d
Rattus norvegicus, Enrichr library DrugMatrix

Set type: genes differentially expressed in rat or human cells and tissues after a compound
Resource: https://ntp.niehs.nih.gov/drugmatrix/

Up-regulated or higher (304):
Bola1, Tmem256, Naxe, Sult1e1, Tram1, Eif4a1, Cyp1a2, Scarb1, Pgam1, Ppa1, Bri3, Selenow, Mrfap1, Serpina3c, Clk3, Micos10, St3gal6, Pbld1, Psmd11, Ivns1abp, Serpina10, Rnls, Kansl1l, Atp5mc3, Cd1d1,
Hprt1, Pdia5, Slc66a2, Aldh3a2, LOC100912041, Slc10a1, Tmem126a, Sec11a, Ndufa5, C18h18orf32, Dnajc15, Retsat, Tspan12, Nr0b2, Cops4, Clns1a, C1qa, Pttg1ip, Slc22a7, Mrps7, Calm2, Stag1, Vps29, Serping1, Rpl23,
Apcs, Adi1, Eif2s1, Tyrobp, Psma6, Acaa1b, Canx, Stat2, Tmem50a, Gstt3, Vps25, Dpys, Clk4, Prdx4, Napg, Rraga, Pnrc2, Kynu, Cd14, Rpl10, Cox14, Cyp2a2, Nnt, Tmem97, Maob,
Cbfb, Osbpl9, Rheb, Camk1, Cpt1a, Fam98a, Rab38, F5, Emc10, Gda, Psme1, Ccdc47, Tubb4b, Ostf1, Abcb6, Cyp2e1, Nipsnap1, Lcn2, Actl6a, Hspa8, Wbp2, Spp2, Cul3, Urod, Fcna,
Slc37a4, Pmpca, Ap1g1, Copb2, Cox19, Bsg, Slc25a33, Gck, Kat2b, Snx3, C13h1orf115, Acadvl, HIST1H4B, C1qbp, Dsp, Glyatl2, Reln, Selenop, Gnmt, Usp18, S100a9, Ndufb11, Jtb, A2m, Lamtor1,
Itih3, Golga7, Mtarc1, Klc4, Rnf10, Cops9, Tmed10, Ctla2a, Ptgr1, Orm1, Cdc42, Arap1, C9, Nsun2, Ipo7, Apoe, Rdh11, Ces1c, Clu, Atp6v1c1, Asgr2, Map2k5, Nudt21, Agxt2, Mrpl28,
Srsf11, Ttc1, Dram2, Hacl1, Prkd3, Ctsl, HSD3B, Cela1, Yipf5, Pfdn1, Thada, Pitpnb, Gamt, Timm23, Gadd45gip1, Avpr1a, Alad, Pemt, Xirp1, Tbca, Lsr, Eef1b2, Hp, Fkbp1a, Sult1b1,
Psmb3, Mgat1, Pmvk, Ctss, Ap2m1, Tns1, Grpel1, Wfdc2, Aif1, Cyp2c6, Haao, Sub1, Larp7, Kansl2, Sf3b2, Cyb5a, Fabp7, Dpyd, Mat1a, Col18a1, Ccl6, Ahcy, Myd88, Ccnc, Nedd4,
Proc, Abcb11, Ubqln1, Slco2b1, Rps19, Pon1, Cisd1, Fbxw11, Myadm, Ube2b, Npc2, Ube2z, Ssna1, Cd302, Acp2, Fmo1, Ephx2, Usp3, Mrps24, Rbm25l1, Macroh2a1, Use1, RGD1564906, Rack1, C4bpa,
RT1-Da, Cyp2c22, Cyp17a1, Acsl4, Ppp1cc, Rab11a, Rps6, Acadl, C8b, Sparc, Sar1b, Pkp2, Cstb, Nedd8, Xylb, Gys2, Pah, Tmem14c, Rbp1, Fcgrt, Abcc6, Pnp, Jade1, Nr1i2, Cox7a2l,
Spcs3, Slc38a3, Apoa2, Bzw1, Bud31, Cpn1, Babam2, Cyp3a18, Dio1, Npm1, Jagn1, Mpnd, Eif2b4, Sdc2, Degs1, Comt, Tmed9, Cd63, Txndc15, RGD1563521, Unc50, S100a16, Cib1, Urah, Rpl6,
Mrpl17, Gstp1, Prdx2, Med25, Polr2g, Psmg1, Polr2i, Stt3b, Fcf1, Txn1, Tprg1l, Itpa, Echdc2, Khk, Mtarc2, Uox, Enpp2, Atp6v0b, Ugt2b15, Sec31a, Rab29, Cyp2c11, Marchf6, Gtf2b, Atp6ap2,
Clec4f, Atp5pb, Hspe1, Yipf1

Down-regulated or lower (296):
Acat1, Acly, Acox1, Acox2, Acsl1, Acta2, Adh1c, Adhfe1, Adora3, Auh, Agpat2, Agt, Akr1a1, Akr1c14, Alb, Aldh6a1, Amacr, Amfr, Anapc11, Ang, Aox1, Apoa1, Apoa5, Apoc1, As3mt,
Asgr1, Asic3, Atp5f1a, Atp5f1c, Atp5f1d, Atp5mc1, Atp5mf, Azgp1, Bach1, Bcap31, Btf3, C1h19orf12, C1s, C2, C3, C4bpb, Ca3, Capn15, Cbs, Cdc50a, Cdo1, Cdv3l1, Cebpa, Ces1e, Cfi,
Cfl1, Chchd3, Chpt1, Chst10, Cideb, Clpx, Cltc, Cmbl, Commd5, Cope, Cox5a, Cox7b, Cp, Cpb2, Crat, Crot, Csad, Cth, Ctsc, Cxcl12, Cyp3a23-3a1, Cyp51, Cyp8b1, Dapk1, Decr1,
Depp1, Dmgdh, Dnajc3, Dstn, Dusp2, Ebp, Ebpl, Echs1, Eci3, Ehd1, Ehhadh, Ei24, Enpp3, Ephx1, Esd, Etfb, Faap24, Fabp1, Fads2, Fah, Fbp1, Fetub, Fgb, Fmo3, Fth1,
Fyttd1, Fzd5, G0s2, G6pc1, Gbe1, Gc, Gckr, Gdf15, Gdi2, Ghdc, Gk, Glod5, Glul, Grhpr, Gsta2, Gsta3, Gucy1b2, Hadh, Hadhb, Hal, Hao2, Herpud1, Hhex, Hibadh, Hmga2,
Hmgcs1, Hnrnpf, Hnrnpm, Hoga1, Hsd17b10, Hsd17b12, Hsd17b2, Hspa5, Hspb3, Ibsp, Icam1, Id2, Idi1, Inhbe, Insig2, Irf2bpl, Itih4, Katnbl1, Kcna2, Lamp1, Lamp2, Lamtor2, Lcat, Ldha, Lhfpl3,
Lipc, Lman1, LOC120102456, Lrpprc, Lypla1, Lyplal1, Mbd3, Mdh2, Mgat3, Mgst1, Mif, Mpc1, Mrpl18, Mrps35, Mrps5, Msmo1, Mxd4, Ndfip1, Ndufa3, Ndufb7, Ndufb8, Ndufs2, Ndufs7, Ndufv2, Nit2,
Nlgn2, Nme2, Nme3, Nptxr, Nr1h3, Nr1h4, Nrep, Nudt4, Os9, Otc, P4hb, Pabir1, Pacc1, Park7, Pcbp1, Pcca, Pccb, Pck1, Pdia3, Pecr, Peli1, Perp, Pgap6, Pgk1, Pgrmc2,
Phb2, Pklr, Plg, Pon2, Popdc2, Prdx1, Prph, Psmb4, Psmd2, Pts, Pxmp2, Rab5if, Rad23b, Rai14, Rarres2, Rbbp7, Rbis, Rbm39, Rdh7, Rfc1, Rfk, RGD1561181, RGD1565157, Rida, Rnase4,
Rnaset2, Rnf130, Rpl12, Rpl29, Rpl32, Rpl35a, Rpl39, Rps10, Rps11, Rps15, Rps17, Rps20, Rps8, Scn4a, Sdf4, Sdhb, Sdhd, Secisbp2l, Selenbp1, Serpina3m, Serpina3n, Serpind1, Sert1, Sigmar1, Slc16a1,
Slc22a18, Slc25a25, Slc25a30, Slc38a4, Smad5, Smpd1, Snw1, Sod1, Srd5a1, Ssr3, Stac3, Stard10, Sult1a1, SULT1C1, Sult2a1, Sumo3, Tacr1, Taldo1, Tgoln2, Timm10, Tm4sf4, Tmbim6, Tmed2, Tmem150a, Tmem176a,
Tmem183a, Tmem205, Tmub1, Tpsb2, Tpt1, Tsc22d1, Tspan31, Txnip, Ugp2, Upb1, Uqcrc2, Uqcrh, Vdac2, Vegfa, Vmp1, Vps51, Vtn, Wdr83os, Wsb2, Ybx1, Zfp36l1
